Organism: Homo sapiens
Source: Enrichr library LINCS L1000 Chem Pert
Set type: genes differentially expressed after treatment with a drug or compound
Resource: https://clue.io/

Up-regulated or higher (113):
ABCA5 ACSL1 ACTL6B ADAMTS7 ADIPOR2 ADK AK2 AKIRIN2-AS1 AKR1A1 ANK2 ANXA11 AP2S1 APBA1 APEH ARHGAP35 ARHGEF3 ARL3 ARPC4 ATAD2B ATP4B ATP6V0E1 B4GALT1 B4GALT4 BABAM2 BCKDK
BCL10 BET1 BMP3 BMP8A BOP1 BRD4 C11orf71 C1orf35 CALU CAPN10 CAST CCDC30 CCDC59 CCNA2 CD164 CD209 CD3E CD47 CDK1 CDK10 CEP170 CEP57 CETN2 CGREF1 CLCA2
CLCNKB CLN5 COPS8 COX7A2 COX7B CPN2 CTTN CYP2A7 DCTD DEFB1 DENR DR1 ECEL1 EPHX2 ESYT1 ETAA1 FBLN2 FOXG1 FTSJ1 GAP43 GINS1 GNAI2 GNAT1 GNL3L GOLPH3
GTF3A GULP1 HIP1R HSPA13 IER3 ITCH KCNK7 KCTD5 KIF18B KLHL26 MAP2K2 MEIS3P1 MIF MTCL1 MTMR7 MVB12B NBR1 NCR3 NFKBIA NPR2 NPRL3 NR0B1 NR3C1 NUP93 PDE4DIP
PDIA3 PIN1P1 PPP2R5C PRCP PTPRA REX1BD SPATA6 TCF20 TMEM132A TMX1 ZC3H7B ZNF512B ZNF821

Down-regulated or lower (67):
AAK1, ABCA1, ADAMTS6, AKAP13, ANK1, AP1S1, ATF7IP, BCAT1, BMP2K, BRCA2, CAPRIN2, CASKIN2, CCNC, CD55, CEACAM5, CEBPZ, CHML, COL4A3, CREM, CYBB, CYLC1, CYP1A1, DCUN1D4, DNTTIP2, DPYS,
DYRK3, EHD3, EIF4B, EXTL1, GAS2, HOXA10, HSPA1L, HTR5A, HUS1, IFNGR1, IGF1R, INPP1, IPO7, KCNK10, KIF22, KRTAP9-9, LINC00472, MMP2, MSX1, NFKBIE, OR10J1, PAH, PLA2G15, PTK2, RAB27A,
RNMT, SEC63, SLC25A4, SLC35B1, SMNDC1, SNHG32, STX1A, TEDAR, TJP1, TLR5, TNFRSF21, YRDC, ZMYM2, ZW10, ZWILCH, ZWINT, ZXDC

Gene set: CPC006 WSUDLCL2 6H-quinacrine dihydrochloride dihydrate-10.0
